BG-1001
Homo sapiens, Harmonizome dataset LINCS L1000 CMAP Chemical Perturbation Consensus Signatures

Set type: small molecule perturbation
Association: gene-small molecule associations by differential expression of gene following small molecule perturbation
Measurement: gene expression by L1000 assay

Increased expression (1):
- PGAM1 (phosphoglycerate mutase 1)

Decreased expression (2):
- SUV39H1 (SUV39H1 histone lysine methyltransferase)
- NFKBIB (NFKB inhibitor beta)
